Organism: Mus musculus
Source: LncRNA2Target, expression changes after lncRNA knockdown or overexpression

Genes that go up (69):
- 1700031C06Rik (RIKEN cDNA 1700031C06 gene)
- Ackr4 (atypical chemokine receptor 4)
- Acvr2a (activin receptor IIA)
- Aif1 (allograft inflammatory factor 1)
- Aipl1 (aryl hydrocarbon receptor-interacting protein-like 1)
- Arsg (arylsulfatase G)
- Calr3 (calreticulin 3)
- Cda (cytidine deaminase)
- Chrnb1 (cholinergic receptor nicotinic beta 1 subunit)
- Chst5 (carbohydrate sulfotransferase 5)
- Clic5 (chloride intracellular channel 5)
- Cxcl11 (chemokine (C-X-C motif) ligand 11)
- Cyp2j9 (cytochrome P450, family 2, subfamily j, polypeptide 9)
- Dennd6b (DENN domain containing 6B)
- Dmrt3 (doublesex and mab-3 related transcription factor 3)
- Elac1 (elaC ribonuclease Z 1)
- Espn (espin)
- Eya4 (EYA transcriptional coactivator and phosphatase 4)
- Fam219a (family with sequence similarity 219, member A)
- Fgf21 (fibroblast growth factor 21)
- Foxa3 (forkhead box A3)
- Frmpd1 (FERM and PDZ domain containing 1)
- Ganc (glucosidase, alpha; neutral C)
- Gbe1 (1,4-alpha-glucan branching enzyme 1)
- Gpc6 (glypican 6)
- Gpr146 (G protein-coupled receptor 146)
- Gpr153 (G protein-coupled receptor 153)
- Igfbp5 (insulin-like growth factor binding protein 5)
- Jph1 (junctophilin 1)
- Kansl1l (KAT8 regulatory NSL complex subunit 1-like)
- Katnal2 (katanin p60 subunit A-like 2)
- Lag3 (lymphocyte-activation gene 3)
- Lamb3 (laminin, beta 3)
- Lrrc4 (leucine rich repeat containing 4)
- Lrrc75a (leucine rich repeat containing 75A)
- Macroh2a2 (macroH2A.2 histone)
- Marveld2 (MARVEL (membrane-associating) domain containing 2)
- Me3 (malic enzyme 3, NADP(+)-dependent, mitochondrial)
- Mfsd6l (major facilitator superfamily domain containing 6-like)
- Mmp9 (matrix metallopeptidase 9)
- Ms4a4d (membrane-spanning 4-domains, subfamily A, member 4D)
- Mxra7 (matrix-remodelling associated 7)
- Pde5a (phosphodiesterase 5A, cGMP-specific)
- Pdlim2 (PDZ and LIM domain 2)
- Pkia (protein kinase inhibitor, alpha)
- Plpp6 (phospholipid phosphatase 6)
- Plpp7 (phospholipid phosphatase 7 (inactive))
- Qsox2 (quiescin Q6 sulfhydryl oxidase 2)
- Rasl10a (RAS-like, family 10, member A)
- Rassf6 (Ras association (RalGDS/AF-6) domain family member 6)
- Rgl3 (ral guanine nucleotide dissociation stimulator-like 3)
- Sbspon (somatomedin B and thrombospondin, type 1 domain containing)
- Scin (scinderin)
- Snx33 (sorting nexin 33)
- Sowahb (sosondowah ankyrin repeat domain family member B)
- Sp110 (Sp110 nuclear body protein)
- Spa17 (sperm autoantigenic protein 17)
- St8sia4 (ST8 alpha-N-acetyl-neuraminide alpha-2,8-sialyltransferase 4)
- Sv2a (synaptic vesicle glycoprotein 2a)
- Tgfa (transforming growth factor alpha)
- Tlcd3a (TLC domain containing 3A)
- Tmcc2 (transmembrane and coiled-coil domains 2)
- Tmem221 (transmembrane protein 221)
- Tmie (transmembrane inner ear)
- Tmprss2 (transmembrane protease, serine 2)
- Tnfsf9 (tumor necrosis factor (ligand) superfamily, member 9)
- Tnnc1 (troponin C, cardiac/slow skeletal)
- Vnn1 (vanin 1)
- Vsir (V-set immunoregulatory receptor)

Genes that go down (1):
- Oip5os1 (Opa interacting protein 5, opposite strand 1)

Experiment: linc1615 experiment 168
